Organism: Homo sapiens
Source: Enrichr library RNAseq Automatic GEO Signatures Human
Set type: genes differentially expressed between conditions of a GEO RNA-seq study

Up-regulated or higher (250):
AASS, ABCA3, AC007192.4, ACRBP, ACTBP7, ADAM20P1, ADAMTS7, AL136097.1, ALOX15, ALPK3, ANGPT2, ANTXR1, AOC2, AOC3, AOC4P, AP000275.65, AP000769.1, AP003419.11, AP3S1, ARC, ARFGAP3, ARHGAP29, ARSD, ATAD3C, ATF3,
ATP6V1G2, BAALC, BAMBI, BDNF, BEX2, BFSP1, BMERB1, BNIPL, C11orf65, C19orf38, CABYR, CALHM1, CAV1, CCN1, CD70, CDO1, CEACAM19, CELF2, CELF6, CFAP70, CH17-64J14.4, CHD5, CHST2, CLGN, COL20A1,
CPSF1P1, CRB2, CRISPLD2, CTB-52I2.4, CTD-3105H18.14, CXCL2, CYP4A11, DCBLD2, DHRS7B, DLX1, DNTTIP1, DOCK10, DUSP1, DUSP4, DUSP6, DYNLT3, EFCAB6, EFR3B, EPHB3, EREG, ESPNL, FLRT3, FNBP1, FOSB, FOXD1,
FRMD5, FST, GABARAPL1, GADD45A, GADD45B, GARIN1A, GCNA, GDF15, GEM, GLRX, GOLGA2P11, GOLM1, GRIK5, GS1-124K5.10, GSDME, GUCY2C, H1-10, H1-12P, H1-2, H2AC19, H2AC6, H2AC8, H2BC15, H2BC17, H2BC18,
H2BC20P, H2BC21, H2BC5, H2BC6, H2BC8, H3C10, H3C14, H3C15, H4C14, H4C15, H4C16, H4C5, H4C8, HIC1, HSPE1-MOB4, IFRD1, IGDCC4, IGF2, IGFL2, IGFL4, IQCN, ITGA2, ITGAM, KCNN2, KIF1A,
KLHL24, KRCC1, KRT6A, L1CAM, LAMC3, LBH, LIF, LPA, LRRC25, LRTM3, MAFB, MAP7D2, MATN2, MEIS3, MFAP3L, MINAR1, MOSPD1, MRC2, MROH3P, MYADML2, MYCBPAP, NAPSB, NFKBIZ, NOG, NPAS1,
NPHP3-ACAD11, NR4A2, NR4A3, NRIP3, NT5E, NTSR1, NUTM2D, PCDHB10, PDLIM3, PGM2L1, PHACTR3, PHF21B, PLD1, PLK2, PLPP1, PMP22, POU2F2, PPEF1, PPL, PRKAR2B, PRSS23, PTAFR, RASD1, RCAN1, REEP2,
RHOB, RP1-34B20.21, RP1-34B20.4, RP11-1035H13.3, RP11-156P1.2, RP11-166B2.1, RP11-298A10.1, RP11-331F4.4, RP11-497H16.5, RP11-574E24.3, RP11-69H7.2, RP5-966M1.7, RPL36A-HNRNPH2, SACK1A, SCN3B, SEMA4A, SEMA6A, SEPTIN4, SERPINE2, SESN3, SLC16A9, SLC19A3, SLC30A4, SLC34A3, SLC5A5,
SLC6A16, SLC9B2, SNCAIP, SNHG33, SNPH, SNX10, SOX4, SPOCK2, SPRY4, ST3GAL3, STOX1, STXBP1, STYXL1, SYTL5, TCP10L, TERB1, TGIF1, THEM5, THEMIS2, THNSL2, TIAM1, TICAM2, TLCD5, TMEM63C, TMEM86A,
TNFSF9, TP53INP1, TP53INP2, TRAF1, TSPYL3, TUBA1A, TUBB3, UBE2F-SCLY, UCP3, ULK1, ULK2, VGF, WAS, WDR88, WFIKKN1, WNT11, WNT8B, XBP1P1, ZCCHC18, ZMAT5, ZNF117, ZNF286B, ZNF385A, ZNF610, ZRSR2P1

Down-regulated or lower (250):
AADAC, ABHD14B, AC007325.2, AC068279.3, AC234582.1, AC243687.1, ACE2, ACKR4, ACSM3, ACSS1, ACY1, ADH1C, ADH6, AGMAT, AKAP7, AKR1B10, AKR7A3, AL513122.1, ALDH1A1, ALDH2, AMN, AMOT, ANAPC15, ANKRD20A1, ANKS4B,
APOC1, AQP3, ARHGEF40, ARMC3, ASL, ATP8A1, ATP8B1, ATP9A, AXDND1, B3GALT5, BAAT, BAG1, BCKDHB, BCO1, C1orf21, C3orf85, C3orf86P, C4BPA, C7, CA12, CA2, CABLES1, CACNG8, CALB2, CBS,
CCR6, CD82, CD99, CDCA7, CGN, CH17-260O16.1, CHMP1B2P, CKMT1B, CLDN2, CLRN3, COBLL1, COL4A1, COL4A2, CRACD, CREB3L1, CREB3L3, CREG2, CRYBG1, CTDSPL, CTSE, CTSV, CXCL17, CXCR4, CYP2C18, CYP2S1,
DDC, DNPH1, DPP7, E2F8, ECH1, EFHD2, ENOSF1, EPB41L2, EPRS1, ETFDH, ETS2, FABP5P7, FCGBP, FCGRT, FDPS, FGFR3, FGFR4, FUCA2, G0S2, GAL, GALNT3, GATM, GCNT1, GJB1, GJB2,
GLB1L2, GLYCTK, GMDS, GPA33, GPC3, GPHN, GPR158, GPRC5B, GRIN2A, HADH, HAVCR1, HEPH, HKDC1, HMGCS2, HSDL2, IARS1, IGFBP2, IGFBP5, IL17RB, IL1R2, IQGAP2, IRF8, JADE1, JDP2, KALRN,
KBTBD11-OT1, KCNK5, KIF12, KIF1B, KIF26A, LARGE2, LGALS4, LGR5, LIMK2, LRPPRC, LRRC31, LSS, LUM, LYN, LYZ, MAL2, MAOA, MBNL3, MCCC1, MOB3B, MOGAT2, MTMR10, MTRNR2L1, MTRNR2L12, MTRNR2L8,
MTSS2, MUC1, MYB, MYO7B, NCAPD2P1, NDRG2, NDUFC2-KCTD14, NIPAL4, NIPSNAP3A, NNT, NOXO1, NPNT, NPTX1, NR1I2, NXF3, OTUB2, OTULINL, P3H2, PADI1, PATL1, PC, PCSK6, PDZK1, PGM1, PITPNM3,
PKD1L1, PKHD1, PLA2G4B, PLCB3, PLCE1, PPARGC1B, PRKCI, PRPS2, PSAT1, PTPRN2, QRFPR, RAB6D, RBP4, REG4, REPS2, RFLNA, ROR1, RP11-568K15.1, RP11-96O20.4, S100A2, SACK1B, SCN8A, SGK2, SH2D5, SH3BGRL2,
SHANK3, SHMT2, SIAE, SLC28A3, SLC2A2, SLC38A11, SLC38A5, SLC3A1, SLC43A1, SLC7A5, SNTB1, SPINK4, SPON1, ST6GALNAC1, STARD13, STK38L, STXBP6, SUCLG2, TC2N, TENT5A, TERT, TFF3, TFRC, TLN2, TMEM141,
TMEM184A, TMEM238L, TMEM54, TMPRSS2, TNFRSF11A, TNFRSF19, TPD52L1, TSPAN1, TTC39B, UBE4B, UGT1A1, UGT1A6, UGT2A3, UGT2B15, UNC5CL, UNC93A, UPK3B, VIL1, VSIG1, WSCD2, ZBTB45P1, ZC3H12D, ZDHHC6, ZFP91-CNTF, ZFPM1

Gene list: Mrna Sequence Apocynin Mkn45 GSE111520 1
Study: GSE111520
